CPC019 A375 6H-BRD-K68038686-10.0
Homo sapiens, Enrichr library LINCS L1000 Chem Pert

Set type: genes differentially expressed after treatment with a drug or compound
Resource: https://clue.io/

Up-regulated or higher (25):
- EIF4B (eukaryotic translation initiation factor 4B)
- C5 (complement C5)
- HSPH1 (heat shock protein family H (Hsp110) member 1)
- IGHM (immunoglobulin heavy constant mu)
- GNL3L (G protein nucleolar 3 like)
- CRTAP (cartilage associated protein)
- ITGA6 (integrin subunit alpha 6)
- AOX1 (aldehyde oxidase 1)
- CNTN1 (contactin 1)
- AAK1 (AP2 associated kinase 1)
- ITGA5 (integrin subunit alpha 5)
- PGAM1 (phosphoglycerate mutase 1)
- MELK (maternal embryonic leucine zipper kinase)
- ZNF10 (zinc finger protein 10)
- LSM14A (LSM14A mRNA processing body assembly factor)
- C1orf56 (chromosome 1 open reading frame 56)
- NR4A3 (nuclear receptor subfamily 4 group A member 3)
- MNAT1 (MNAT1 component of CDK activating kinase)
- CCDC144A (coiled-coil domain containing 144A)
- APEH (acylaminoacyl-peptide hydrolase)
- DNTTIP2 (deoxynucleotidyltransferase terminal interacting protein 2)
- FRS3 (fibroblast growth factor receptor substrate 3)
- DNMT1 (DNA methyltransferase 1)
- SOS2 (SOS Ras/Rho guanine nucleotide exchange factor 2)
- MOG (myelin oligodendrocyte glycoprotein)

Down-regulated or lower (6):
BAHCC1, GPR88, ALDOA, ASAP3, KAZALD1, CLEC1B
